Gene list: LJP006 A375 24H-NVP-TAE684-0.37
Species: Homo sapiens
Database: Enrichr library LINCS L1000 Chem Pert
Set type: genes differentially expressed after treatment with a drug or compound
Resource: https://clue.io/

Up-regulated or higher (95):
- GOLGA8A (golgin A8 family member A)
- CREBL2 (cAMP responsive element binding protein like 2)
- LMNA (lamin A/C)
- SCNN1A (sodium channel epithelial 1 subunit alpha)
- KDM5D (lysine demethylase 5D)
- CFB (complement factor B)
- CCNG1 (cyclin G1)
- PDGFD (platelet derived growth factor D)
- RPS27L (ribosomal protein S27 like)
- MINDY1 (MINDY lysine 48 deubiquitinase 1)
- SLC35E2B (solute carrier family 35 member E2B)
- CDKN1A (cyclin dependent kinase inhibitor 1A)
- PNRC1 (proline rich nuclear receptor coactivator 1)
- AKR1C3 (aldo-keto reductase family 1 member C3)
- HIGD2A (HIG1 hypoxia inducible domain family member 2A)
- TRIM22 (tripartite motif containing 22)
- PLPPR4 (phospholipid phosphatase related 4)
- AHR (aryl hydrocarbon receptor)
- H2BC12L (H2B clustered histone 12 like)
- GABARAPL1 (GABA type A receptor associated protein like 1)
- DAPK1 (death associated protein kinase 1)
- LDLR (low density lipoprotein receptor)
- PCCA (propionyl-CoA carboxylase subunit alpha)
- PLCB4 (phospholipase C beta 4)
- ADD3 (adducin 3)
- CUTA (cutA divalent cation tolerance homolog)
- TPP1 (tripeptidyl peptidase 1)
- SPATA20 (spermatogenesis associated 20)
- SYNE2 (spectrin repeat containing nuclear envelope protein 2)
- PIP4K2B (phosphatidylinositol-5-phosphate 4-kinase type 2 beta)
- BEX4 (brain expressed X-linked 4)
- ANXA4 (annexin A4)
- BST2 (bone marrow stromal cell antigen 2)
- TMT1A (thiol methyltransferase 1A)
- H2AC6 (H2A clustered histone 6)
- EFHC1 (EF-hand domain containing 1)
- VAT1 (vesicle amine transport 1)
- EPHA3 (EPH receptor A3)
- MAN1C1 (mannosidase alpha class 1C member 1)
- H2BC5 (H2B clustered histone 5)
- DDX3Y (DEAD-box helicase 3 Y-linked)
- MVP (major vault protein)
- FOXO4 (forkhead box O4)
- LGALS3BP (galectin 3 binding protein)
- ALDH3A2 (aldehyde dehydrogenase 3 family member A2)
- QPCT (glutaminyl-peptide cyclotransferase)
- PBXIP1 (PBX homeobox interacting protein 1)
- ATF3 (activating transcription factor 3)
- CALCOCO1 (calcium binding and coiled-coil domain 1)
- BEX3 (brain expressed X-linked 3)
- SNX1 (sorting nexin 1)
- PYCARD (PYD and CARD domain containing)
- ORAI3 (ORAI calcium release-activated calcium modulator 3)
- AOX1 (aldehyde oxidase 1)
- MAOA (monoamine oxidase A)
- CD52 (CD52 molecule)
- TOX3 (TOX high mobility group box family member 3)
- DDX17 (DEAD-box helicase 17)
- GSTA4 (glutathione S-transferase alpha 4)
- DDB2 (damage specific DNA binding protein 2)
- GOLGA8B (golgin A8 family member B)
- LRRN3 (leucine rich repeat neuronal 3)
- PDCD4 (programmed cell death 4)
- LXN (latexin)
- C3 (complement C3)
- CYFIP2 (cytoplasmic FMR1 interacting protein 2)
- ZDHHC11 (zDHHC palmitoyltransferase 11)
- NEAT1 (nuclear paraspeckle assembly transcript 1)
- TSPAN4 (tetraspanin 4)
- SQSTM1 (sequestosome 1)
- YPEL5 (yippee like 5)
- CCND2 (cyclin D2)
- ZMAT3 (zinc finger matrin-type 3)
- NBR1 (NBR1 autophagy cargo receptor)
- SLC67A1 (solute carrier family 67 member 1)
- MPDZ (multiple PDZ domain crumbs cell polarity complex component)
- H2BC12 (H2B clustered histone 12)
- GDF15 (growth differentiation factor 15)
- TCEAL4 (transcription elongation factor A like 4)
- MAGEA3 (MAGE family member A3)
- FOLR1 (folate receptor alpha)
- MTSS1 (MTSS I-BAR domain containing 1)
- NR4A2 (nuclear receptor subfamily 4 group A member 2)
- EIF1AY (eukaryotic translation initiation factor 1A Y-linked)
- PLA2G2A (phospholipase A2 group IIA)
- RHOV (ras homolog family member V)
- SFXN3 (sideroflexin 3)
- RPL28 (ribosomal protein L28)
- SULT1A1 (sulfotransferase family 1A member 1)
- PRAF2 (PRA1 domain family member 2)
- C1RL (complement C1r subcomponent like)
- IRS2 (insulin receptor substrate 2)
- ASS1 (argininosuccinate synthase 1)
- BEX1 (brain expressed X-linked 1)
- HLA-DMA (major histocompatibility complex, class II, DM alpha)

Down-regulated or lower (122):
- MCM6 (minichromosome maintenance complex component 6)
- CDC20 (cell division cycle 20)
- KIF4A (kinesin family member 4A)
- HES1 (hes family bHLH transcription factor 1)
- BUB1 (BUB1 mitotic checkpoint serine/threonine kinase)
- PRR15L (proline rich 15 like)
- RRM2 (ribonucleotide reductase regulatory subunit M2)
- STIL (STIL centriolar assembly protein)
- CCNE2 (cyclin E2)
- HMMR (hyaluronan mediated motility receptor)
- MMP12 (matrix metallopeptidase 12)
- RANBP1 (RAN binding protein 1)
- OIP5 (Opa interacting protein 5)
- NT5DC2 (5'-nucleotidase domain containing 2)
- CENPE (centromere protein E)
- NUP155 (nucleoporin 155)
- NEIL3 (nei like DNA glycosylase 3)
- RGS2 (regulator of G protein signaling 2)
- PBK (PDZ binding kinase)
- DONSON (DNA replication fork stabilization factor DONSON)
- ASF1B (anti-silencing function 1B histone chaperone)
- TPX2 (TPX2 microtubule nucleation factor)
- NCAPG (non-SMC condensin I complex subunit G)
- CCNA2 (cyclin A2)
- BRCA1 (BRCA1 DNA repair associated)
- RAD51 (RAD51 recombinase)
- ESPL1 (extra spindle pole bodies like 1, separase)
- KIF15 (kinesin family member 15)
- NUSAP1 (nucleolar and spindle associated protein 1)
- MKI67 (marker of proliferation Ki-67)
- ANP32E (acidic nuclear phosphoprotein 32 family member E)
- EXO1 (exonuclease 1)
- CENPA (centromere protein A)
- H4C3 (H4 clustered histone 3)
- RAD51AP1 (RAD51 associated protein 1)
- ZWILCH (zwilch kinetochore protein)
- SACS (sacsin molecular chaperone)
- CHEK2 (checkpoint kinase 2)
- TACSTD2 (tumor associated calcium signal transducer 2)
- RFC3 (replication factor C subunit 3)
- STMN1 (stathmin 1)
- APOBEC3B (apolipoprotein B mRNA editing enzyme catalytic subunit 3B)
- SMC2 (structural maintenance of chromosomes 2)
- BCAT1 (branched chain amino acid transaminase 1)
- AURKA (aurora kinase A)
- GTSE1 (G2 and S-phase expressed 1)
- TK1 (thymidine kinase 1)
- KIF11 (kinesin family member 11)
- CDC6 (cell division cycle 6)
- CEP55 (centrosomal protein 55)
- MALL (mal, T cell differentiation protein like)
- ENPP2 (ectonucleotide pyrophosphatase/phosphodiesterase 2)
- ASPM (assembly factor for spindle microtubules)
- FEN1 (flap structure-specific endonuclease 1)
- TIPIN (TIMELESS interacting protein)
- FANCA (FA complementation group A)
- LAMA3 (laminin subunit alpha 3)
- NSD2 (nuclear receptor binding SET domain protein 2)
- HSPH1 (heat shock protein family H (Hsp110) member 1)
- UBE2C (ubiquitin conjugating enzyme E2 C)
- COL4A2 (collagen type IV alpha 2 chain)
- NIBAN1 (niban apoptosis regulator 1)
- MCM10 (minichromosome maintenance 10 replication initiation factor)
- TTK (TTK protein kinase)
- GALNT3 (polypeptide N-acetylgalactosaminyltransferase 3)
- SKP2 (S-phase kinase associated protein 2)
- KIF20A (kinesin family member 20A)
- KIF18B (kinesin family member 18B)
- CDC45 (cell division cycle 45)
- MSX1 (msh homeobox 1)
- TRIP13 (thyroid hormone receptor interactor 13)
- FANCI (FA complementation group I)
- HBB (hemoglobin subunit beta)
- MCM4 (minichromosome maintenance complex component 4)
- MMP9 (matrix metallopeptidase 9)
- SFRP1 (secreted frizzled related protein 1)
- LMNB1 (lamin B1)
- CCNF (cyclin F)
- CDCA3 (cell division cycle associated 3)
- UBA6 (ubiquitin like modifier activating enzyme 6)
- HSPA2 (heat shock protein family A (Hsp70) member 2)
- MYBL2 (MYB proto-oncogene like 2)
- DEPDC1 (DEP domain containing 1)
- TMEM158 (transmembrane protein 158)
- RFC4 (replication factor C subunit 4)
- MCM5 (minichromosome maintenance complex component 5)
- SHCBP1 (SHC binding and spindle associated 1)
- MYBL1 (MYB proto-oncogene like 1)
- NLRP2 (NLR family pyrin domain containing 2)
- CENPU (centromere protein U)
- HELLS (helicase, lymphoid specific)
- SPC25 (SPC25 component of NDC80 kinetochore complex)
- DLGAP5 (DLG associated protein 5)
- BUB1B (BUB1 mitotic checkpoint serine/threonine kinase B)
- GINS1 (GINS complex subunit 1)
- KIF14 (kinesin family member 14)
- BIRC5 (baculoviral IAP repeat containing 5)
- NCAPG2 (non-SMC condensin II complex subunit G2)
- RFC2 (replication factor C subunit 2)
- ECT2 (epithelial cell transforming 2)
- DBF4 (DBF4-CDC7 kinase regulatory subunit)
- MELK (maternal embryonic leucine zipper kinase)
- GINS2 (GINS complex subunit 2)
- NEK2 (NIMA related kinase 2)
- TOP2A (DNA topoisomerase II alpha)
- EZH2 (enhancer of zeste 2 polycomb repressive complex 2 subunit)
- MAD2L1 (mitotic arrest deficient 2 like 1)
- FOXM1 (forkhead box M1)
- DTL (denticleless E3 ubiquitin protein ligase adapter)
- CENPF (centromere protein F)
- AURKB (aurora kinase B)
- CDC25A (cell division cycle 25A)
- ATAD2 (ATPase family AAA domain containing 2)
- YKT6 (YKT6 vesicular SNARE protein)
- LMNB2 (lamin B2)
- MYLK (myosin light chain kinase)
- SUV39H1 (SUV39H1 histone lysine methyltransferase)
- CDK1 (cyclin dependent kinase 1)
- KIF23 (kinesin family member 23)
- HMGB1 (high mobility group box 1)
- SPARCL1 (SPARC like 1)
- PRC1 (protein regulator of cytokinesis 1)
